Gene set: ADK
Organism: Homo sapiens
Source: Enrichr library LINCS L1000 CRISPR KO Consensus Sigs
Set type: genes differentially expressed after knockdown, knockout, mutation or overexpression of the named gene
Resource: https://maayanlab.cloud/sigcom-lincs/#/Download

Up-regulated or higher (247):
MAP3K7CL, TNNC1, ZNF185, GABRP, U2AF1, SLC38A2, APOC1, DONSON, ATP2B4, PSMD10, MSLN, PCSK6, NDUFB6, ELOVL4, THBS2, TIMP3, NMU, KLK5, CRCT1, CA3, GAS2, LY6D, COL3A1, S100A8, COL11A1,
CHP1, ARG1, CRABP2, CCT5, SSR3, ARPC5, RHOA, COMMD3, COX6B1, MECOM, EMP1, TPM4, CTSD, LAPTM4B, EPYC, APOA2, TMEM230, PTTG1IP, CSTB, MREG, MNAT1, FOLR1, COX5A, FABP5, KRT14,
ADK, ACOT13, MAGEA1, CST6, NNMT, ASS1, ATP5F1C, MAGOH, CEMIP, ECM1, NPM1, TACSTD2, PLAAT1, PDGFRA, FGG, BCHE, KRT7, AP1S2, TSPAN6, AHNAK2, KLK8, LYPD1, ID3, BEX3, IL1RAP,
STK10, BAALC, TGM1, C4BPB, DKK1, CLEC2B, SCEL, FAP, CST1, RANBP9, MUC16, AGT, ANXA1, SPRR1A, ORMDL2, PRSS21, RPS6KA3, CALML3, SLC17A6, ESM1, MUC5B, LIMS1, SLURP1, POSTN, EGFL6,
SPRR1B, TMEM267, KLHL41, CHI3L1, KLK7, KRT17, OXR1, HAL, SCGB1D2, CAP2, SNX7, GSTA4, MAGEA6, AQP3, MYL12A, SLN, ATP6V0E1, MRPS16, CD36, SPON1, KRT6A, S100A2, SPINK5, LRRC17, APOBEC3A,
ANTXR1, DMAC2L, PSMA3, ID2, HS2ST1, SSR4, HAMP, NFE2, EMP2, NR1D2, KLK10, ZNF750, ALPP, SERPINB5, INHBB, KLK11, PDLIM1, FLG, KRT23, DNAJA3, OXTR, MMP11, TM4SF1, SLC6A14, E2F5,
RCN2, HPGD, ALG8, SERPINA5, BTG3, PIGF, LDHA, PEG3, TNS3, SCGB2A2, SLPI, MAGEA12, KRT2, KLK6, MYBPC1, CALML5, GJA1, NFATC3, TNFSF4, AKR1D1, SCGB2A1, PPA1, LOX, SPRR2B, CD55,
MSX1, EMX2, FABP4, CHAC1, ALDH3B2, APOA1, CXADR, IFI44, TNNT1, MYL12B, ESR1, ACSS3, FABP7, TMEM45A, CMTM6, FOXG1, MBOAT7, PI3, ANOS1, KRT10, AMDHD2, MORC4, DSG1, DOK5, TRO,
KRT16, MAGEA3, BBOX1, PTH2R, NSG1, KRT15, PIGP, IL10RB, TMPRSS3, CP, SPRY1, SMPX, CHIC2, PERP, RAB5IF, KRT1, SIX1, S100A7, GNAS, HSPB1, PON3, MAGEA4, PITX1, ATP5PF, PTX3,
HOPX, PECR, PEG10, MX2, PNMA2, KRT5, PPL, SERPINB1, DHRS2, CFI, OSBPL3, TYRP1, UBE2E3, CLIC5, CALB2, PMP2, CX3CR1, CASP8, AHSG, DSP, IFI27, GLO1

Down-regulated or lower (247):
ABCA2, ACAT1, ACKR1, ACOT7, ADAMDEC1, ADCY1, ADO, AFF1, AKAP12, AKR7A3, ALDH1A3, ANPEP, APOD, AREG, ATP8A1, BASP1, BIK, BIN1, BLNK, BRD1, BSCL2, BTK, CAPG, CARMIL1, CAV1,
CCL19, CCL2, CCL21, CCL4, CCL5, CCND1, CD209, CD320, CD38, CD3E, CD44, CFD, CHRDL1, CLDN8, COL14A1, CRTC3, CRYM, CSGALNACT1, CTBP2, CTSZ, CXCL12, CXCL13, CXCL5, CYFIP2, CYP1B1,
DCLK1, DEGS1, DENND2D, DEPTOR, DGKD, DIAPH2, DIXDC1, DNASE1L3, DPYSL4, EFHD2, EFNB2, EIF3B, ELN, ENPP2, EYA1, FAAH, FABP1, FAM168B, FBLN1, FIS1, FUCA1, FXYD2, G0S2, GABARAPL1, GAL,
GALNT3, GALNT7, GLB1L2, GLG1, GLUL, GNA11, GNA14, GNAL, GOLM1, GPR183, GPX2, GREM1, GRK5, GSDME, GTF3C1, GZMA, GZMK, HEPH, HIP1R, HLA-DQA1, HMGB3, IDH2, IGFBP2, IGFBP5, IGFBP6,
IL2RG, IL7R, INSR, INTS1, IPO13, IRS2, JARID2, JCHAIN, KANK2, KIAA0930, KLHL21, KLK2, LCK, LDLRAP1, LEFTY1, LITAF, LONP1, LPAR1, LSM5, LTBP3, LUC7L3, MAF, MAN1C1, MAOA, MAP3K5,
MAP7, MCAM, METRN, MFHAS1, MGLL, MGP, MKNK2, MMP12, MMP3, MMP9, MS4A1, MSMB, MT1M, MYB, MYH11, NACC2, NANOG, NASP, NBL1, NBPF10, NCAPD3, NDRG1, NGRN, NKX3-1, NLGN4X,
NME3, NPY, NR2F2, NTRK2, NTS, NUDT11, NUDT9, OGA, OLFM4, P2RX5, PARM1, PBX3, PC, PCCA, PCDH9, PCSK5, PDE2A, PFKFB3, PIGZ, PLOD2, PMEPA1, PPOX, PPP1R1A, PRKCB, PRKCZ,
PRPS2, PTGER4, PTHLH, PTPRD, QDPR, RAB20, RAB40B, RABEP2, RAMP3, RARRES1, RASSF4, RBM15, RBM47, RCBTB2, REG1A, REG1B, REG3A, RGS5, RNF144A, RNF167, RPS4Y1, RPS6KA2, RTN1, SERINC5, SERPINE2,
SETBP1, SFRP1, SFRP4, SIDT2, SLC3A1, SLC4A4, SLC6A8, SLC7A7, SLC7A8, SMS, SORBS1, SORBS2, SPOCK1, STC1, STOM, SYT1, TBC1D9, TBL1XR1, TBX3, TEK, TENT5C, TFF1, TFF3, TGFA, TGM2,
THSD7A, TMPRSS2, TNC, TNFAIP3, TNFSF13, TNS1, TOX3, TPSAB1, TPSB2, TRPM4, TSPAN1, TSPYL5, TTC39A, VAMP1, VWF, WIPI2, ZBTB16, ZBTB18, ZCCHC14, ZEB2, ZNF12, ZNF423
